Organism: Homo sapiens
Source: Enrichr library LINCS L1000 Chem Pert
Set type: genes differentially expressed after treatment with a drug or compound
Resource: https://clue.io/

Up-regulated or higher (78):
AASS ACTG1 ADH5 ALDH9A1 ALG12 ASRGL1 ATP2B1 ATP6V0E1 BATF C6orf62 CAV2 CCDC106 CCL25 CDC40 CDH3 CHRDL1 CLU CMPK1 CPNE3 CTSL CXCR4 DGCR6L DSG2 DTL DUSP6
EFNB2 ENSA ENTREP3 EPOR FBXO9 FRMPD1 FZD9 GOLGA2 GPC1 GRID2 GRIK1 H2BC8 HIP1R HLTF ICOS IFT122 INF2 ISYNA1 L1CAM LAMB4 LETM1 LHCGR LOXL2 MAIP1 MAN2B1
MAP2K2 MEIS3P1 MIA2 MRPS16 MT1G MTMR7 NAXD NBR1 NCK1 NCR3 NOTCH1 NPEPL1 NPHP4 PATJ PCDH7 PKP3 PLXND1 PPP1R14B PRPF4 PTPRO QKI REEP4 RREB1 SLC27A3 SMC1A
TNFAIP8 TPI1 UBAP2L

Down-regulated or lower (26):
- C1orf56 (chromosome 1 open reading frame 56)
- HEPH (hephaestin)
- DNAJC16 (DnaJ heat shock protein family (Hsp40) member C16)
- HDAC2 (histone deacetylase 2)
- EAF2 (ELL associated factor 2)
- CNOT6 (CCR4-NOT transcription complex subunit 6)
- GM2A (ganglioside GM2 activator)
- CD40 (CD40 molecule)
- ADCK2 (aarF domain containing kinase 2)
- BCAT1 (branched chain amino acid transaminase 1)
- CIB2 (calcium and integrin binding family member 2)
- CES2 (carboxylesterase 2)
- CAPRIN1 (cell cycle associated protein 1)
- TAC1 (tachykinin precursor 1)
- DKC1 (dyskerin pseudouridine synthase 1)
- NOP14-AS1 (NOP14 antisense RNA 1)
- DIAPH1 (diaphanous related formin 1)
- CAPNS1 (calpain small subunit 1)
- ITM2B (integral membrane protein 2B)
- ADCY2 (adenylate cyclase 2)
- DHX29 (DExH-box helicase 29)
- DFFB (DNA fragmentation factor subunit beta)
- NPR2 (natriuretic peptide receptor 2)
- GRK3 (G protein-coupled receptor kinase 3)
- DKFZP547G183
- CLCN7 (Cl-/H+ antiporter 7)

Gene list: CPC006 SW620 6H-niguldipine hydrochloride-10.0
